# CPC009 MCF7 24H-vu0404997-2-10.0

Organism: Homo sapiens
Source: Enrichr library LINCS L1000 Chem Pert
Set type: genes differentially expressed after treatment with a drug or compound
Resource: https://clue.io/

Up-regulated or higher (81):
ABCA5, ABCD1, ABHD5, ACACA, ADCY2, ADH5, ADRA2A, ANXA2P1, ANXA2P2, APC2, APEH, ARF4, ARHGEF3, ARRB2, ASAP2, ASF1A, ATAD2, B3GALT2, BAHCC1, BBIP1, BMAL1, BMP8A, BNC2, C19orf53, C6orf62,
CASKIN2, CCL18, CCT8, CD163, CD81, CEACAM5, CEBPE, CEP164, CEP85, CETN3, CFH, CHN2, CLN3, CLPP, CLU, CNGB1, CRIM1, CRTC3, CRY2, CTRB2, CYB561, DEPDC1, DHRS2, DNAL4, DPM2,
EBP, ELL, EML3, ERAP1, FAS, FBXO11, GBX2, GPATCH8, GYS1, H2BC8, HADHB, HCG4, HLF, HTRA1, IFNA2, IMPDH1, ITGA2B, ITGAE, LHCGR, NR0B2, NVL, POLD4, PPP1R17, PROS1, PTPRC,
SNCA, STK10, TMEM230, ZNF783, ZNHIT2, ZSCAN12

Down-regulated or lower (82):
CHD7, GATA3, PPP1R14B, DHX38, TUBB6, CNOT3, CNOT8, KDM4A, CTSE, THAP12, DTX2, SPICE1, LDLRAP1, KAT7, BAG3, PRY, GYG2, IMPG1, LILRB3, YWHAH-AS1, IFI44L, CIZ1, MDN1, CHP2, ABCC8,
IGF1R, ARID4B, SNHG20, CD36, NPAS1, PPP1R7, ATP6V0C, TG, ARSD, PXN, STMN1, HUNK, HUS1, ITGB4, GSAP, ITPR1, CALU, INO80B, IFNW1, IL22RA1, NR4A2, PTPN21, NRP2, PIP4K2A, COMMD8,
PTMA, LOC145678, IL16, WASHC3, OAT, ARMH3, COL4A3, KRIT1, ABCC5, KAZALD1, FSD1, PLEKHH3, SIGLEC8, PSG3, TCP10L, ATXN1, ARL4C, MAU2, NRXN2, OSBPL7, PARD3, IQGAP1, AQP7, NASP, INPP5B,
DBH, MRPS2, CXCR4, SGF29, FTSJ1, BBS9, KHDRBS3
